# emetine-2145

Organism: Homo sapiens
Source: Harmonizome dataset CMAP Signatures of Differentially Expressed Genes for Small Molecules
Set type: small molecule perturbation
Association: gene-small molecule associations by differential expression of gene following small molecule perturbation
Measurement: gene expression by microarray

Increased expression (100):
ADAM28, ADAMTS5, AREG, ARHGAP25, ARHGEF3, ARID5B, ARL4C, ATAD2B, B9D2, BCL3, BIRC3, CCL20, CCL4, CD86, CDK12, CREM, DNAH17, DUSP1, DUSP4, EGR2, EGR3, FCAR, FILIP1L, FOS, FOSB,
G0S2, GADD45B, GPR65, H1-2, H1-3, H2AC6, H2BC11, H2BC5, H2BC9, H4C8, HBEGF, HCAR3, HIVEP1, HLX, HOXA9, HRH1, HROB, IKBKE, IL10RA, IL1B, IL1RN, IL24, ISG20, JUN, KLF10,
KMO, KRCC1, KYNU, LAX1, MEF2C, MTERF1, N4BP2L2, NFKBIA, NFKBIB, NFKBIE, NLRP1, NR4A2, NR4A3, PCLO, PDE4B, PDE4D, PHLDA1, PLSCR1, PPP1R15A, PRDM1, PRKRIP1, PTX3, RAB20, RASSF1, RELB,
RGS2, RIN3, RNF25, SAMSN1, SH3TC1, SIPA1L1, SLC2A6, SNX11, TGFBR3, THAP10, THBS1, TIPARP, TNFAIP3, TNFAIP6, TNFSF10, TNFSF14, TRAF3IP2, TRAF3IP3, TXNIP, UBAP1, VNN1, ZNF222, ZNF606, ZNF671, ZSCAN12

Decreased expression (99):
ABCC4 ACVR2B ADAMTS1 ADGRA3 ADM AGPAT3 AGPAT5 ARB2A ASB13 AXIN1 BMAL2 C2CD2 CALU CBX6 CCNE1 CCNE2 CCNJ CCZ1B CEP295 CHAC1 CTH DARS2 DCUN1D4 DEAF1 DHCR24
DPY19L2P2 DYM ENO2 ENTR1 ERCC6L ERN2 FAM20B FAT1 FOSL1 GET1 GPR22 GPR63 HELLS HLTF HMGA2 HSPA8 INSIG1 KBTBD11 KCNK5 LAPTM4B LINC00597 LOC202181 LRP8 MACIR MAN1C1
MAT2A MCM3AP-AS1 MFHAS1 MSMO1 MYC NETO2 NPIPB3 NTSR1 NUP210 OAT PALB2 PAQR4 PARP1 PAXIP1 PBX3 PHGDH PIEZO1 PRKX PRPS2 PSAT1 RAD54L SACS SFMBT1 SLC16A1 SLC1A5
SLC25A32 SLC25A6 SLC39A14 SLC7A5 SLITRK5 SMCO4 SNHG3 SOX12 SPON2 SPP1 SQLE STC2 SUPT16H TAF4B TLCD3A TMEM158 TUBA3C TXLNG VANGL1 VLDLR VSIG4 WT1-AS XRCC2 ZNF37BP
